Organism: Homo sapiens
Source: Enrichr library LINCS L1000 Chem Pert
Set type: genes differentially expressed after treatment with a drug or compound
Resource: https://clue.io/

Up-regulated or higher (93):
ADPRM AHNAK2 ALG13 ANKRD36B ASS1 ATP5MC2 BEX3 C6orf62 CAPN3 CBLB CCN2 CCNB1IP1 CD24 CD44 CD52 CD55 COBL CRISP3 CSNK2A2 CYFIP2 DDIT3 DPH5 DUSP1 EFHC1 EIF3F
EIF3G EIF3H EIF3M FOXO1 GDF15 HEBP1 HERC6 HIGD2A HNRNPA1 HOOK2 IFI44L IFIH1 IFIT1 IGBP1 IMPDH2 INHBA IRS2 ISG15 ITPR3 LETMD1 LIAS LINC00342 LONP2 LPIN1 LRPPRC
MET MXI1 MYC NEAT1 NOP53 NPC1 NPC2 NPDC1 NPIPA1 NUPR1 OGT PABPC4 PDE4DIP PKD1P1 PLCB4 POLR1D RBKS RIGI RPL22 RPL36 RRAGD RSAD2 RSL1D1 RSRP1 SEC22B
SFRP4 SNHG32 SOD2 SQSTM1 TAF1D TCEAL4 TFPI2 THG1L TOMM20 TSC22D1 TTC3 UFM1 VEGFA VPS51 VWA8 XIST ZFAND1 ZNF277

Down-regulated or lower (81):
CD99 AQP3 TMT1A IL17RB GUCY1B1 ENPP2 RRM2 PTPRZ1 POLE2 ALDOC PFKFB3 PODXL GLIPR1 CDC6 HSPB8 WNT5A ANPEP HIPK1 PRR15L AURKA ACAT2 GINS1 NES GMNN FADS2
MEX3D CXCL6 CSRP2 CALM3 CXCL14 CALR TBC1D9 TFAP2C ITGAE PDZK1 RGS2 LMO2 CDK1 JPT1 DLGAP5 HSPA2 KPNA2 PKM SRGN LMNB1 FEN1 CSTA PELI1 TACC1 HGF
CDC25A S100A4 GSTM3 NTRK2 SELENOT SFN H4C3 KIF20A KRT5 NID1 GJA1 FGL2 GTSE1 PEA15 RNH1 DDX3Y SDC2 PTGDS KCTD12 CCNA2 CLU ZFP36L1 TUBG1 MYBL2 TLR4
HSPA1A PBK CDKN3 MLLT11 DEFB1 PPP1R3C

Gene set: LJP006 A375 24H-WYE-125132-3.33
